Gene list: CPC013 PC3 24H-hy-10181-10.0
Species: Homo sapiens
Database: Enrichr library LINCS L1000 Chem Pert
Set type: genes differentially expressed after treatment with a drug or compound
Resource: https://clue.io/

Up-regulated or higher (28):
- ARTN (artemin)
- DPT (dermatopontin)
- BHLHE40 (basic helix-loop-helix family member e40)
- ASAH1 (N-acylsphingosine amidohydrolase 1)
- SNCA (synuclein alpha)
- HAVCR1 (hepatitis A virus cellular receptor 1)
- BAX (BCL2 associated X, apoptosis regulator)
- ABI2 (abl interactor 2)
- EIF4B (eukaryotic translation initiation factor 4B)
- APEH (acylaminoacyl-peptide hydrolase)
- ANAPC5 (anaphase promoting complex subunit 5)
- GABBR2 (gamma-aminobutyric acid type B receptor subunit 2)
- CA4 (carbonic anhydrase 4)
- AURKA (aurora kinase A)
- NOTCH1 (notch receptor 1)
- ADH5 (alcohol dehydrogenase 5 (class III), chi polypeptide)
- DTNA (dystrobrevin alpha)
- C6orf62 (chromosome 6 open reading frame 62)
- DCP1A (decapping mRNA 1A)
- CD4 (CD4 molecule)
- ATRX (ATRX chromatin remodeler)
- AAK1 (AP2 associated kinase 1)
- APOE (apolipoprotein E)
- HIC2 (HIC ZBTB transcriptional repressor 2)
- ATP5PO (ATP synthase peripheral stalk subunit OSCP)
- BLK (BLK proto-oncogene, Src family tyrosine kinase)
- FBXO9 (F-box protein 9)
- EI24 (EI24 autophagy associated transmembrane protein)

Down-regulated or lower (14):
- CACNA1I (calcium voltage-gated channel subunit alpha1 I)
- CD86 (CD86 molecule)
- AOX1 (aldehyde oxidase 1)
- PLK1 (polo like kinase 1)
- CDKN2D (cyclin dependent kinase inhibitor 2D)
- AP1M2 (adaptor related protein complex 1 subunit mu 2)
- PTPN21 (protein tyrosine phosphatase non-receptor type 21)
- AKT1 (AKT serine/threonine kinase 1)
- COX7C (cytochrome c oxidase subunit 7C)
- CAT (catalase)
- GABRG2 (gamma-aminobutyric acid type A receptor subunit gamma2)
- KDM5A (lysine demethylase 5A)
- RFNG (RFNG O-fucosylpeptide 3-beta-N-acetylglucosaminyltransferase)
- SH3BP5 (SH3 domain binding protein 5)
